Organism: Homo sapiens
Source: Harmonizome dataset LINCS L1000 CMAP Chemical Perturbation Consensus Signatures
Set type: small molecule perturbation
Association: gene-small molecule associations by differential expression of gene following small molecule perturbation
Measurement: gene expression by L1000 assay

Increased expression (33):
- CASP2 (caspase 2)
- TXNRD1 (thioredoxin reductase 1)
- HMOX1 (heme oxygenase 1)
- ABHD6 (abhydrolase domain containing 6, acylglycerol lipase)
- SQSTM1 (sequestosome 1)
- ABCC2 (ATP binding cassette subfamily C member 2)
- GSR (glutathione-disulfide reductase)
- AKR1B10 (aldo-keto reductase family 1 member B10)
- ME1 (malic enzyme 1)
- PAX5 (paired box 5)
- CYP4F11 (cytochrome P450 family 4 subfamily F member 11)
- TRIM16 (tripartite motif containing 16)
- NUCB2 (nucleobindin 2)
- KYNU (kynureninase)
- RAB8A (RAB8A, member RAS oncogene family)
- CD72 (CD72 molecule)
- B4GALNT1 (beta-1,4-N-acetyl-galactosaminyltransferase 1)
- CLU (clusterin)
- NR0B1 (nuclear receptor subfamily 0 group B member 1)
- PIK3C2B (phosphatidylinositol-4-phosphate 3-kinase catalytic subunit type 2 beta)
- ABHD4 (abhydrolase domain containing 4, N-acyl phospholipase B)
- GCLM (glutamate-cysteine ligase modifier subunit)
- MLLT11 (MLLT11 transcription factor 7 cofactor)
- AKR1C1 (aldo-keto reductase family 1 member C1)
- SLC7A11 (solute carrier family 7 member 11)
- DNAJC2 (DnaJ heat shock protein family (Hsp40) member C2)
- RAB29 (RAB29, member RAS oncogene family)
- UBIAD1 (UbiA prenyltransferase domain containing 1)
- DHDDS (dehydrodolichyl diphosphate synthase subunit)
- VNN2 (vanin 2)
- PGD (phosphogluconate dehydrogenase)
- PPP3R1 (protein phosphatase 3 regulatory subunit B, alpha)
- HNRNPL (heterogeneous nuclear ribonucleoprotein L)

Decreased expression (9):
MAMLD1, PAK1, CDH3, AKT3, UGGT2, ANKRD10, MMP12, HDAC3, PDLIM4

Gene set: bromebric-acid
